# Skeletal Profile Llc Cachexia GSE144567 1

Organism: Mus musculus
Source: Enrichr library RNAseq Automatic GEO Signatures Mouse
Set type: genes differentially expressed between conditions of a GEO RNA-seq study

Up-regulated or higher (249):
Wfdc17, Mcemp1, Rassf4, Ly6a, Bst1, Prr13, Galnt15, Taf8, Ccr1, Clca3a1, Pnpla7, Ifitm2, Lilrb4b, S100a9, Ngp, Tmem176a, Rasgef1a, Sort1, Myog, Zranb1, Clec7a, Lcn2, Scgb3a1, Hbb-bs, Scnn1b,
Unc13a, Plac8, Foxo4, Pcmtd2, Alas2, Mtss2, Avil, Igfbp7, Il4ra, Art5, Rpp40, Camkk1, Sowahc, S1pr1, N4bp2l1, Adcy4, Sugt1, Mmp8, Fignl2, IL1F9, Ctla2a, Klf10, Tbc1d4, Selplg, Ppp1r3c,
Slc25a27, Itgam, Setd7, Samd8, Oard1, Fes, Pglyrp1, Csf3r, Stat3, Ier3, Pfkfb3, Ctps1, Tgm2, Gm10638, Flrt1, Tmem267, Fosl2, Hsd3b7, Nabp1, Stx11, Coro1a, Entpd1, Akt2, Lcp1, Mgat4a,
Rbfox1, Cmah, Ttll7, Ndrg3, Snca, Rin1, Pik3r5, Galnt18, Cytip, Nr1h3, Atp8b1, Ddx23, Osmr, Ecscr, Tmem140, Slfn1, Ms4a6c, Cxcr2, Gngt2, Lrg1, Rasd2, Slpi, Stat5b, Arid3b, Spi1,
GM21967, Acvr2a, Nus1, Itgb2, Slc8a1, Plekhb1, Csf2rb2, Ubald1, Nepn, Zfp874b, Chi3l1, Slc3a2, B3gnt3, Pcdhb22, Tnfrsf1a, Fbxo32, Ptgfrn, Tll1, Gprasp1, Wnt4, Pnrc1, Ypel3, Sema7a, Vwf, Nnt,
Cd52, Ctla2b, Il1b, Fam8a1, Tox2, Trim30b, Zfp866, 2200002D01Rik, Slc12a2, Sh3rf2, Tmem176b, Plekhg1, Emb, Tgfbr1, AI467606, Csf2rb, Hdac4, Lsm6, Scarb1, Fcer1g, Gpx3, Actn1, Mlxip, Ltf, Hbb-bt,
Abca1, Htatsf1, Gopc, Cyb561, Tmem87a, Ddi2, Pde9a, Ccdc117, Pik3ip1, Slco2a1, Bcl3, Cd84, Naa30, Chil3, Fryl, Tgfbr3l, Tnfrsf1b, Selp, Gm6863, Il2rg, Rbm28, Kctd20, Alpk2, Rnase13, Slx4,
Klhdc1, Sbno2, Klhl38, Dhdh, Jmy, Snap29, Dcaf4, Dok3, Me1, Plvap, Plscr2, Hbp1, Cysltr1, Dennd1c, Jak3, Sh3bgrl2, Slfn4, Retnlg, Fxyd5, Lilrb4a, Icam1, Lonrf1, Rab11b, Gm15387, Cpne8,
Dxo, Fam174c, Slfn2, Erlin1, Tfap4, Sell, Cog6, Chrna1, Ifitm1, Sema6b, Mb21d2, Hdc, Fgr, Eif4e2, Ugcg, Arhgap4, Pirb, Gda, Cd177, Sting1, Clec4d, Ifitm6, Spint2, Sema3f, Cd300lf,
Acsl3, Nfam1, Rufy3, Csrp2, Clic1, Zfp951, Ackr5, Zcchc2, Zfp36l2, S100a8, Adam15, Litaf, Ifitm3, Tmco4, Celf2, Pde4b, Fam110d, Ackr1, Syt15, Arfgap2, Rorc, Rfx5, Vwa5a, Ptprc

Down-regulated or lower (250):
Abca8a, Abca9, AC152063.15, Actc1, Actn2, Adam23, Adam33, Adamts10, Adamts15, Adamts5, Adcy6, Adcy7, Adcyap1r1, Adgrd1, Agtr1a, Akr1c14, Amigo3, Angpt2, Angptl1, Angptl7, Antxr1, Anxa3, Anxa5, Aoc3, Arap2,
Arhgef2, Arhgef40, Aspn, Axl, Bgn, Bmp1, Bmp5, Bmp6, Bmper, C1qtnf5, C1qtnf9, C1ra, C1s1, C7, Cacna1c, Cavin2, Ccdc3, Ccdc80, Ccl11, Ccl21a, Cd200, Cd248, Cercam, Chad, Cilp2,
Ckb, Cldn1, Clec3b, Clstn1, Cmtm8, Cnksr2, Col14a1, Col16a1, Col1a1, Col1a2, Col3a1, Col4a4, Col5a1, Col5a2, Col6a1, Col6a2, Col6a3, Col6a6, Colec12, Colgalt2, Coxfa4l2, Crispld2, Cspg4, Ctsk, Cux2,
Cxcl14, Cygb, Cyria, D630003M21Rik, Daam2, Dcakd, Dcn, Ddit3, Ddr2, Dgke, Dipk2a, Dnm1, Dok4, Dpep1, Dpt, Drp2, Ecm1, Ecm2, Edn3, Efemp1, Entpd2, Nbl1, Epb41l1, Epb41l2, Ephx1, F3,
Fads1, Fam114a1, Fap, Fbln7, Fbn1, Fhl1, Fmod, Fndc1, Folr2, Foxs1, Fstl1, Gdf10, Gfra1, Glis2, Gnb4, Gpm6b, Gpr153, Gria3, Gsn, Gstt1, Gstt2, Heyl, Hmcn2, Hspb6, Htra3,
Ifi203, Ifi203-ps, Igfbp6, Igsf8, Iqsec3, Islr, Itga11, Itgbl1, Itih5, Jam3, Kank4, Kcnj8, Kdelr3, Kirrel1, Klhl13, Klhl34, Krt222, Lamb1, Lamc1, Lamc3, Lgi2, LHFP, Lims2, Lmcd1, Loxl2,
Lpar1, Lpcat1, Lrp1, Ltbp4, Lum, Lurap1l, Lyve1, Mal, Map2, Map4k2, Marcks, Matn2, Mcrip2, Mfap5, Mme, Mmp2, Mpz, Mrc1, Mrc2, Mrgprf, Myoc, Ndn, Niban1, Nid1, Nid2,
Nmb, Notch3, Ntn4, Ogn, Olfml2b, Olfml3, P2ry2, P3h3, Papln, Pcdh12, Pcolce, Pcsk6, Pdgfra, Pdgfrb, Pea15a, Phldb1, Pla1a, Plau, Plekha4, Plekhg5, Pltp, Plxdc1, Plxdc2, Ccn3, Podn,
Postn, Prelp, Procr, Prx, Ptpn13, Pmp22, Rab34, Rarg, Rasgrp2, Rcn3, Reck, Rftn1, Rgs5, Rnase4, Cabp1, S1pr3, Scara3, Scara5, Scarf2, Scd1, Sdc2, Serpinf1, Sipa1, Slc26a10, Smoc2,
Sparcl1, Spon1, Srpx, Ssc5d, Steap4, Svep1, Sybu, Thbs3, Thbs4, Thy1, Tmem119, Tmtc2, Tnc, Tnmd, Tnxb, Tppp3, Trabd2b, Tril, Tshz3, Unc5b, Vit, Vstm4, Vtn, Wipf3

Study: GSE144567
